Experiment: MYC KD HUMAN GSE5823 CREEDSID GENE 139 DOWN
Species: Homo sapiens
Database: ChEA3 benchmark signatures
Content: genes that go down after a single transcription factor is knocked out, knocked down or overexpressed (GEO study)

Genes (301):
ABCA6, ACADSB, ACRBP, ADAMTSL2, ADCYAP1, ADGRF4, ALAS2, AMOTL1, ANKRD1, ANKRD10, ANO9, ARB2A, ARFGEF2, ARHGEF16, ARL13B, ARMC12, ARNT, ASCL3, ASCL5, ASH2L, ATP5PO, ATR, AZGP1P1, B3GNT2, BCCIP,
BCL2L11, BEND3, BEND6, BMS1P1, BOLA1, BRINP2, BTBD1, BTN2A1, C2CD5, CA4, CARD8, CASKIN2, CATR1, CCKAR, CD81, CDC20B, CDC42, CDIP1, CDK16, CDRT4, CEBPB, CEMIP, CEP131, CFAP45, CHST1,
CLC, CLDN18, CLEC2L, CNGB3, CNOT6, COMMD9, COQ10A, COQ8A, COXFA4, CPA4, CRISPLD1, CTH, CYP2A6, CYP7B1, DANCR, DDRGK1, DDX4, DERL1, DNAJC16, DNAJC22, DNAL1, DPP8, DUS3L, DUSP5, EIF2A,
ELOA3P, ENOPH1, ERICH1, ERO1A, EXTL2, F2RL2, FAM186B, FAM78A, FBXW11, FCAR, FGF6, FOXO3, FXYD6, GALNT4, GAPDHS, GASK1A, GGCT, GLIS3-AS1, GLYAT, GMCL2, GORAB, GPR45, GPR84, GPR88, GRB14,
GTF2H3, GTF2I, GUCY1A2, H2AC16, H2BC4, HCG27, HECW1, HLA-DOA, HOXA9, HSD17B6, HSD17B7P2, HSFX2, HSPB8, HYI, IFI27L2, IFI35, IFT81, IGFBP3, IL1RAPL2, INHA, IRF2BPL, ITSN1, JAZF1, JPT2, KIF14,
KLHL23, KLK15, KLRC4, L3MBTL2, LAMTOR2, LDHAL6B, LEFTY2, LGALS13, LILRA4, LIMA1, LINC00628, LINC00839, LINC01393, LINC01512, LNPEP, LPAR5, LRAT, LRFN3, LRP6, LRRC46, LSM14B, LTO1, MAP4, MCEMP1, MED30,
MIOX, MLNR, MMP17, MMP23B, MMP24OS, MMP27, MPV17L2, MRI1, MYBBP1A, MYEF2, MYO1E, NAA10, NAA15, NACA2, NAT14, NDUFA8, NDUFA9, NEU1, NEUROD1, NF2, NNT-AS1, NOB1, NOD1, NOG, NOLC1,
NOP10, NPDC1, NPEPPS, NPY1R, NR2F1, NSUN5P1, NT5C3B, NTAN1, NUP210P1, OLFML3, OR8D2, PADI2, PCDHB15, PCP4, PEX3, PHACTR2, PIP4P2, POLR3GL, POMP, PPP2R3B, PPP4R4, PRKG1, PROK1, PROS1, PRPSAP1,
PRR19, PRR3, PRRC2C, PRSS3P2, PRSS50, PSPC1, PTS, PYCARD, R3HDM1, RAB11A, RAB11FIP4, RAB27A, RAB28, RABGGTB, RASGRF2, RBX1, RCC2, REG3A, RFPL2, RMI1, RNF182, RNF31, RPL28, RPS4XP6, RRAGB,
RRP7BP, RSPH6A, RUBCNL, S100A3, S100A4, SAA2, SCARF1, SCNN1D, SFTPB, SGCD, SGCE, SH3RF3, SLC25A26, SLC30A1, SLC30A2, SLC35A4, SLC35E3, SLC5A8, SMYD5, SNW1, SPMIP11, SPRY2, SRRT, SSR4P1, SSTR3,
STK26, SURF2, SYNE4, SYT3, TAF1, TATDN2, TBC1D16, TBC1D23, TBX1, TCF20, TCL1A, TENM2, TENT2, TEX19, TMEM100, TMEM128, TMEM150A, TMEM161A, TMT1A, TNFSF13, TRABD, TRMT112, TRUB1, TSHZ1, TTLL7-IT1,
TTTY11, TUBA8, UBC, UNC50, UROS, USP29, UTP3, VAC14, VANGL2, VENTXP1, VNN2, VWA8, WDPCP, WDR87, WNK4, YJEFN3, ZCWPW2, ZDHHC5, ZNF117, ZNF197, ZNF319, ZNF354C, ZNF362, ZNF473, ZNF709,
ZNF780B
